Organism: Mus musculus
Source: Enrichr library Gene Perturbations from GEO
Set type: genes differentially expressed after knockdown, knockout, mutation or overexpression of the named gene
Resource: http://www.ncbi.nlm.nih.gov/geo/

Up-regulated or higher (318):
Asf1b, Mkrn1, Tnfsf12, Trav9d-3, Odc1, Uqcrh, Il10rb, Snx5, Epor, Aldh1a1, Rps17, Btk, Mrc1, Ago2, Igkv6-15, Psmd5, Tuba4a, Rpl26, Adrb2, Gpbp1, Tal1, Stard10, Pilrb1, Fam117a, Bcl2l11,
Ighm, Il16, Mpeg1, Rsad2, Ube2o, Ranbp10, Mertk, Gng5, Ly6c1, Slc4a1, Arhgef18, C1qc, Vcam1, Cenpa, Epc1, Pla2g7, Bpgm, Tsc22d3, Gm10269, Dnajc9, C1qb, Ndufa6, Ear2, Tent5c, Uros,
Bnip3l, Igkc, Ypel3, Hbb-b1, Ahsp, LOC100504949, Apoe, Klf1, Ighg, Calm2, C1qtnf12, Ccl5, Mcm7, Pcna, Acp5, Gpx1, Sorl1, Rpl36a, Ctsc, Cmas, Laptm4a, Ppp1r15a, Snca, Tspo2, Atp5if1,
LOC381765, Tgfbi, Gm12508, Hmgb1, Cerk, Ubl3, Fen1, Tuba1b, Cdkn2d, Fhdc1, Ccnb2, Slbp, Slc25a37, Zfp622, Slc16a1, D17H6S56E-5, Bcl2, Igkv6-23, Paip2, BC094435, Marchf2, Igkv12-46, H2-Aa, Ca1, AW112010,
LOC665506, Urod, Phf5a, Plaat3, Ube2c, LOC433053, Dhrs11, Spata13, Kxd1, Ifitm2, Rps27rt, Lbr, Cdk1, Chchd2l2, Mki67, Igkv6-20, Slpi, Nt5c3, Hmbs, Igkv15-103, Cd47, Slc25a51, Rpl14-ps1, H3f5, Vps26a,
Ighg1, Stmp1, Cers5, Ccnd3, Pnp2, Fech, Rrm2, Kmt2e, Abcg2, Gm10709, Metap2, Rpl37rt, Cd82, Tmem176b, Ybx3, Cyb5a, Trp53inp1, Hmgb3, Ddit4, C1qa, Selenop, Adgre1, Ccna2, GM6453, Apobec3,
Ephx1, Lyn, Use1, Rabac1, Slc30a9, Zfp36l2, Tyrobp, Aff4, Rps5, Adamdec1, Ubb-ps, Eef2, Srsf5, Igkv6-25, Asah1, Gypa, Specc1, Gpx4, Eif5, H2az1, Rps25, Idh3g, Alas2, Prdx2, Rps7,
Herpud1, Cxcr4, Irf1, Slc12a6, Kel, Lst1, Icam4, Serinc3, Rhd, Rps3, Tcra, Cdc25b, Ppox, Igkv9-120, Ces2g, Epb41, Pigq, Trim59, Rpl27, Ctsh, Foxo3, Cd24a, Ptpn22, Mylip, Sdhb,
Ighg2b, Pdzk1ip1, Chchd10, Rplp1, Irf7, Birc5, Iglv1, Csf1r, Igkv8-30, Cox8a, Btg2, Isg15, Cytip, Stk17b, Saraf, Slc3a2, Fau, Mrpl30, Xpo7, Eef1d, Txndc5, Rps26, Rps15, Lmo2, Smc4,
Jchain, Cul4a, Mgst3, Cldn13, Itm2b, Cox7a2l, Cox5b, Supt4b, Nop53, Hemgn, Nfe2, Sec61g, Ift140, Ube2b, Ndufa13, Atp5mj, Dek, Gabarapl2, B2m, Clec7a, Fcgr4, H3f3b, Myb, Rps23, Tmem14c,
Ctse, Bsg, Slfn2, Cd302, Snx3, Ca2, Dcaf12, Aqp1, Iscu, Hebp1, Fcgr2b, Tmx1, Cd163, Gclm, Hagh, Cst3, Mycn, Dmtn, Spta1, Alad, H2-Q6, Rpl19, Cdr2, Cd5l, Rpl11,
Gm3579, Smc2, Cks2, Psca, Igh-VJ558, Snrpg, Atp5pd, Rbm38, Lgmn, Creg1, Wasf2, Isg20, Mpp1, 2700079J08Rik, Picalm, Ermap, Vamp8, Grina, Ghitm, Fcgr3, Bach2, Eif3f, Pnp, Cd79b, Fcer1g,
Rpl8, Cyp4f18, Nap1l4, Blvrb, H3f3a, H2ac23, Slc40a1, Ptpn18, Rhag, St6gal1, Hycc1, Ubac1, Csde1, Rb1, Tmcc2, Trim10, Isca1, Ube2h

Down-regulated or lower (282):
1200015M12Rik, 1200016E24RIK, 3930401B19Rik, Acta2, Actb, Actg1, Actr2, Actr3, Amy2a4, Anapc13, Arhgdib, Arhgef1, Arpc1b, Arpc2, Arpc5, Atp5mc3, AY036118, Bgn, Blk, Btg1, C3, C4b, Ca3, Cald1, Calm1,
Calr, Camp, Cpb1, Capzb, Ccl19, Ccl21a, Ccnd1, Ccnd2, Ccr6, Cct6a, Cd180, Cd19, Cd37, Cd52, Cd72, Cd74, Cd79a, Cd83, Cel, Cela1, Cela2a, Cela3b, Cfd, Cfl1, Chchd2, Churc1,
Ckb, Clps, Clu, Cnn2, Col1a2, Col3a1, Coro1a, Cotl1, Cox4i1, Cox5a, Cpa1, Crip1, Csrp1, Ctla2a, Ctrb1, Ctrl, Cxcl12, Cxcl13, Dcn, Ddx39b, Ddx3y, Ddx5, Cr2, Dnajc7, Dnase1l3,
Dtx1, E430024C06RIK, Eef1a1, Eef1b2, Eef1g, Eif4a2, Eif4h, Eif5a, Enpp2, Erdr1x, Ezr, F13a1, Fa2h, Fcer2a, Fhl1, Flna, Gapdh, Gas6, Gltp, Gm10268, Gm11847, Gm12481, Gm13430, Gm16374, Gm16409,
GM19420, GM19558, Gm19579, Gm2710, Gm2a, Gm4076, Gm5526, Gm5805, Gm6756, Gm8225, Gm8615, Gnai2, Gng11, Gpsm3, Grb2, Grn, Gsn, H2-DMb2, H2-L, H2-T23, Hba-a2, Hmgn1, Hmgn2-ps1, Hnrnpa2b1, Hnrnpab,
Hnrnpk, Hsp90aa1, Hsp90ab1, Hsp90b1, Hspa8, Hspb1, Hspd1, Htra1, Ifi205, Ifi211, Ifi30, Ifitm3, Igfbp3, Igfbp4, Igfbp5, Igfbp6, Il2rg, Il4i1b, Iqgap1, Itgb2, Jund, Kdr, Laptm5, Ldha, Lgals1,
Limd2, LOC100503721, LOC630855, Lsp1, Ltb, Ly6d, Lypla2, Lyz1, Lyz2, Macroh2a1, Malat1, Marcksl1, Marco, Mboat2, Mcl1, Mdh1, Mdh2, Mfge8, Mif, Mpo, Mrpl20, Ms4a1, Msn, Psap, Mycbp2,
Myl9, Ncf4, Ngp, Nme1, Nme2, Npm1, Nrgn, Nudt21, Pf4, Pfn1, Pgam1, Pgk1, Pisd-ps3, Pkm, Pla2g2d, Plac8, Plac9, Pnlip, Pou2af1, Ppbp, Ppia, Prr13, Prss2, Prss3b, Ptma,
Ptprc, Rac2, Rdh10, Rnase1, Rpl10, Rpl10a, Rpl13a, Rpl17, Rpl17-ps10, Rpl17-ps9, Rpl22l1, Rpl27a, Rpl31-ps17, Rpl36al, Rpl39, Rpl41, Rpl7a, Rplp0, Rplp2, Rps12, Rps13, Rps15a, Rps2, Rps20, Rps21,
Rps27a, Rps28, Rps29, Rps3a1, Rps4x, Rps6-ps4, Rtl8a, S100a11, S100a4, S100a6, S100a9, Sec11c, Sec61b, Selenow, Septin2, Serpinb9, Serping1, Sh3bgrl, Slc25a3, Slc25a4, Slc35b2, Smim19, Snrnp70, Snrpe, Snx17,
Sod3, Sparc, Spib, Sptbn1, Sumo2, Swap70, Syngr2, Tagln, Tagln2, Thy1, Tmbim6, Tmsb10, Tmsb4x, Tnfaip8, Tnfrsf13c, Tomm6, Lcp1, Tpm3, Tpm4, Tpt1, Trappc2, Try5, Tspan3, Usp5, Vasp,
Vim, Wdr1, Xlr4c, Ybx1, Ywhab, Ywhae

Gene list: Bcl2 OE mouse GSE5811 sample 2587
Study: GSE5811
